Organism: Homo sapiens
Source: Harmonizome dataset Tahoe Therapeutics Tahoe 100M Perturbation Atlas
Set type: drug perturbation
Association: gene-drug perturbation associations by differential expression of gene following drug perturbation
Measurement: gene expression by RNA-seq

Increased expression (100):
FN1, CD109, NDRG1, NBAS, PDIA4, KMT2C, NAMPT, RBPJ, SCD, ESYT2, UBR5, HSPA5, FMNL2, COPA, TAC4, PHF21A, TMEM178B, KIRREL1, TIMP3, PTPRJ, ENO1, CTNNA1, HIF1A, HSP90B1, INPP4B,
TANC2, FYN, LEF1, VGF, NUP58, GBE1, IGF1R, RNF145, CALR, CABIN1, CDC73, CHSY1, RPL3, PTPN12, SSBP3, MKLN1, FBXO7, EXT1, MEF2A, TANC1, PLA2G4A, FNDC3B, ITGB3, PPFIA4, PTK2,
ATP1A4, P4HA1, UBE2H, MACF1, APP, SPTBN1, PLOD2, SND1, CPEB2, YWHAG, PCBP2, PGK1, MIDEAS, CTBP2, PACSIN2, FRMD6, EGLN1, REV3L, NEDD4L, ZNF292, CADM1, RNF213, NHSL1, KMT2E, ABTB2,
ZYX, PFKFB4, ACSL3, GNPDA1, CALU, TRIM2, SOX5, ASPH, SETD5, UBC, UBA6, TMEM123, LARGE1, AFDN, AGAP1, C10orf90, UBASH3B, BPNT2, RNF24, MRTFA, PTPRM, KDM6A, ZNF704, TNIK, ADM

Decreased expression (100):
GAPDH VIM IFI16 MT2A TMSB10 FMN1 SERPINE2 ACTG1 GPC6 RPLP1 MDGA2 IER3 RPL37A HLA-B TNNC1 TPT1 RPL35A FTL LOC112694756 TM4SF1 ARL6IP1 RPS19 PCDH7 LGALS1 RPS8
PRKRIP1 RPS12 PTCHD4 MAGI2 S100A9 RPL30 EGR1 NLGN1 MT1X CD63 RPL26 RPL12 MACROD2 HMGA2 OSMR HSP90AA1 FUS S100A6 RPL11 WSB1 ARPC1B TPI1 IFITM3 NCOA7 RPL36
RPL19 RPLP0 RPS6 RRBP1 RPS3 ITGB8 VDAC1 RPS24 RPL23 RPL34 RPLP2 RPS29 RPL17-C18orf32 RPL7 RPL9 RPS20 RPL37 MBD5 HMGB1 LOC102724023 IGFBP2 RPL27A RPS21 IFITM2 UQCRB
MCTP1 BACE2 RPS11 RPS4X INPP5F GNAS GNB2 SPTSSA EIF1 VCL BRAF JMJD1C RPS2 COL19A1 CDH19 BZW1 S100A10 TMEM158 RPS27A RPL8 LMNA TRRAP SHROOM4 FRMD4A RALY

Gene list: Dapagliflozin ((2S)-1,2-propanediol, hydrate)_C32
Dapagliflozin ((2S)-1,2-propanediol, hydrate) perturbation in C32 cell line (Tahoe Therapeutics)
